# Proxyfan

Organism: Homo sapiens
Source: Enrichr library LINCS L1000 Chem Pert Consensus Sigs
Set type: genes differentially expressed after treatment with a drug or compound
Resource: https://maayanlab.cloud/sigcom-lincs/#/Download

Up-regulated or higher (247):
AADAC, ABCC2, ABCG2, ACOX2, ACTG2, ACTN1, AEBP1, AGO2, AIDA, AK4, AKR1B10, ALDH1A2, ANP32A, AOC1, AR, ARG1, ASRGL1, ATP2B4, BAD, BAZ1A, BCHE, BOP1, BPHL, BRD4, BTK,
C7, CA12, CAMK2N1, CANT1, CAP2, CARM1, CCNA2, CCR7, CD200, CD2AP, CD44, CDC42, CDC42EP3, CDH1, CELSR2, CLPX, CNN1, COL18A1, COL4A5, COL4A6, CPM, CSNK2A1, CSRP1, CTSZ, CUX1,
CYP46A1, DAAM1, DARS2, DCAF6, DCHS1, DDX3Y, DEFB1, DEGS1, DHRS3, DHTKD1, DIRAS3, DLD, DNAJB6, DPYSL4, ECI2, EIF1AY, EIF4G1, ELOVL2, EMX2, ENC1, ESR1, F2R, FAM171A1, FAXDC2, FBXO5,
FOXG1, GABRA5, GLI2, GLO1, GNAL, GNG12, GPR88, GPRC5B, GRB14, GREB1, GULP1, GYPC, HAL, HIP1, HLA-DMB, HLA-DQA1, HOMER2, HOXA11, HOXB6, HOXB7, HOXD1, HPGD, HSPA2, HSPB8, ICAM1,
IGF1, IGF2BP3, IL1RAP, IL6R, IPO13, KCNMB1, KCNN2, KDM5D, KIAA0753, KLK2, KLK3, KLK6, KPNA1, KRCC1, LGR4, LHFPL2, LITAF, LPP, LRRFIP1, LTBP1, LYPD1, MAOB, MATN2, MBOAT7, MCUB,
MDK, MED1, MEIS2, METRN, MGLL, MKKS, MLPH, MLXIP, MMP26, MOXD1, MTA1, MYH11, MYO5A, NAV3, NBPF10, NCAM1, NDNF, NFIC, NME4, NMT1, NRCAM, NRP1, NT5E, NVL, OLFM1,
ORC1, P2RY14, PAGE4, PAMR1, PARVA, PHACTR1, PHLDA2, PIK3C2B, PIMREG, PLA1A, PLAT, PLEKHF2, PLK1, PLP1, PLPPR1, PLSCR3, PMEL, PRAME, PRG2, PRKCA, PRKCB, PSMA1, PSMB6, PTCH1, PTGDS,
PTPN1, PUF60, QPCT, RAB13, RAI2, RAMP1, RASA4, RESF1, RGS10, RGS20, RIPK2, RNF167, RORA, RPS4Y1, SCGB1D2, SCGB2A1, SEMA4C, SERPINA5, SETD1B, SH3BGRL, SIGIRR, SINHCAF, SLC22A3, SLC35F2, SLC3A1,
SLCO1B3, SLIT2, SNX11, SPA17, SPON1, SRC, SRPX, SSH1, ST6GAL1, STAT4, STX1A, SUCLG1, SVIL, TARP, TBL1X, TCF21, TFPI, TFPI2, TGFBR2, TGFBR3, TGM2, THOC2, THSD7A, TIMM22, TLE1,
TMEM100, TMEM255A, TNC, TPST1, TTC39A, TXN, UBA2, UBE2S, UCHL1, UEVLD, UGDH, UNC119B, WASHC4, WT1, WWP1, WWTR1, ZBTB10, ZNF217, ZNF277, ZNF281, ZNF3, ZNF586

Down-regulated or lower (246):
SLC39A14, KRT7, FN1, COL9A3, TGFA, MXRA7, PHLDA1, IFI30, CAPRIN2, TTN, ISG15, CHN2, RNF128, CTSV, LYZ, PKM, LOX, C5AR1, PDE1A, TMEM47, VPS4B, ACKR3, WDR7, MT1F, BASP1,
MAB21L2, ATF3, NTRK2, CLIC3, GOLT1B, LGALS1, S100A8, KRT16, SMCO4, PGAM1, ASS1, MAGEA3, ERGIC3, FOSB, PTGS2, RET, C3, CYP2J2, FTSJ1, SERPINA1, SGK1, HLA-F, GLUL, MNDA, MFAP5,
TSPAN13, EGR2, THBS1, CDC25B, KRT17, ZIC1, FABP7, SHMT2, FOXN3, COL11A1, IFITM1, MB, ZNF91, DGKA, STMN2, TNNC1, LIMA1, SIK1, RTN2, CXADR, IFITM3, TM4SF1, DSG3, TLR4, GJA1,
AQP3, FZD6, INSIG1, PER1, NCF2, SPINT1, GLT8D2, HTRA1, CD163, TPM2, CADM1, ID2, NR4A2, KRT6A, DHCR24, HLA-C, TCEAL9, TRIM29, DKK2, ABHD14A, SUPV3L1, CHI3L1, GADD45B, TFRC, DUSP5,
GAS1, SERPINB5, KRT15, GPX2, IRF9, RASSF4, BZW2, DNAJA3, ADAMTS5, ADARB1, ANXA3, GOLGA8A, ENO3, TNFAIP6, IL1RN, MAB21L1, FBLN2, MT1X, CTNND1, TAGLN, BEX4, IRS2, SEC14L1, CD36, COX7A1,
PIH1D1, NNMT, CHMP4A, PKP1, SLPI, CFB, MAGEA6, CLEC7A, APOLD1, KLF4, KRT6B, BGN, TLE5, EGR1, S100P, GSTA1, PDIA5, PERP, S100A2, POSTN, DUOX2, EPHX1, TAP1, MT1H, PCSK6,
BICC1, SOX9, IL32, TGFBI, KRT23, KRT14, TMT1A, ADA2, MRPL40, DCN, SPRR1B, ALPL, BCL6, CCL8, LPCAT4, PVALB, SLC6A14, PROM1, TWIST1, DDIT4, GRN, CSTA, ABLIM1, CRYAB, LRRC15,
EIF2S3, TIMP3, INHBA, CEACAM5, ADM, RAP1GAP2, HLA-B, SMYD2, APOBEC3B, ALCAM, KRT5, REEP5, ASPN, PDGFD, LMCD1, STC2, LY96, PAM, CHAC1, NGRN, FABP4, WDR45, MOK, LYPLA1, GMPR2,
COL3A1, SIRPA, CEMIP, OSBPL3, THY1, HLA-G, CYP26B1, ASNS, NR4A1, ADIRF, GREM1, LUM, FABP5, HSD17B2, MAP7, ADD3, PDE4A, GSTT1, MT1E, RASIP1, HMGCS2, CCN2, TLE2, PRR16, COXFA4L2,
FGL2, TENT5A, GRAMD2B, DSP, PRDX2, BEX3, ID1, KLF5, APBB2, AKR1B1, CCN1, SLC4A4, PLS3, GALNT1, SLC20A1, PPL, DOCK9, GOT1, LSM5, CD55, MYL6B
